# CPC005 MCF7 24H-bvt 948-10.0

Organism: Homo sapiens
Source: Enrichr library LINCS L1000 Chem Pert
Set type: genes differentially expressed after treatment with a drug or compound
Resource: https://clue.io/

Up-regulated or higher (44):
HFE ZNF821 CFAP68 ATP1B1 SYK CACNG5 HOMER2 CACNG4 C11orf71 CYP2W1 ASB4 PTK2B HNF4A PRCP FBXL6 POU5F1P4 ACTG1 ESR1 SORBS3 ARID5B STK10 SYNGR3 OR10J1 PROS1 SMC1A
GTPBP1 EDA USP14 CEP76 C2CD5 CAPRIN1 LAP3 NUDT7 TBC1D1 SLC27A3 UBQLN2 CACNA1I CDH3 APBB1 ATN1 BNC2 DBH G6PC2 SLC25A13

Down-regulated or lower (31):
AAK1, ACOX1, ALDH6A1, AMPH, ANK2, APOC4, ASGR2, ATP6V1D, AZI2, BMAL1, CDC14B, COX7C, CPA2, CYP1A1, DAG1, DNTTIP2, DUSP7, HADHA, HAUS7, HCG4B, IFNA2, KIFBP, KPLCE, LSM14A, MAPK9,
MLLT11, NR2E3, NRF1, OXCT1, PVR, TIMM17B
